Organism: Homo sapiens
Source: Enrichr library RNAseq Automatic GEO Signatures Human
Set type: genes differentially expressed between conditions of a GEO RNA-seq study

Up-regulated or higher (250):
ABI3, ACOT7, ACOT9, ACP2, ADAMDEC1, ADAR, ADM, ADPRS, AGRN, AGTRAP, ANXA1, APOBEC3A, APOBEC3G, APOL1, APOL3, APOL6, ATF5, BAK1, BATF2, BLZF1, BST2, C1QA, C1QB, C1QC, C5,
CALCOCO2, CASP1, CASP10, CBR1, CBX6, CCL2, CCL7, CCL8, CCNA1, CCR1, CD274, CD47, CFB, CHMP5, CLLU1-AS1, CLSTN3, CMPK2, CMTR1, CNP, COL6A1, COL6A2, COXFA4L3, CSRNP1, CYP27B1, DCP1A,
DDX60, DDX60L, DHX58, DNAJA1, DPP4, DRAP1, DSP, DTX3L, DYNLT1, EIF2AK2, EPHB2, EPOP, EPSTI1, ERAP2, FBXO6, FCN1, FGL2, FPR3, FXYD6, GBP1, GBP2, GBP3, GBP4, GBP5, GCH1,
GIMAP4, GMPR, GSDMD, GTPBP1, HELZ2, HERC5, HERC6, HESX1, HLA-DPA1, HLA-DPB1, HLA-DQA1, HLA-DRA, HLA-DRB1, HLA-DRB3, HLA-E, HLA-F, HMGA1, HSH2D, IDO1, IFI16, IFI27, IFI35, IFI44, IFI44L, IFI6,
IFIH1, IFIT1, IFIT2, IFIT3, IFIT5, IFITM1, IFITM2, IFITM3, IL15RA, IL1RN, IL4I1, IL7R, IRF1, IRF7, ISG15, ISG20, ITGB7, JADE2, JUP, KIAA1671, LAP3, LGALS3BP, LGMN, LILRB1, LILRB4,
LY6E, LYSMD2, MASTL, MCOLN2, MFN1, MLKL, MMP12, MMP7, MT2A, MVB12B, MX1, MX2, MYD88, N4BP1, NAMPT, NAPA, NAPSB, NCF1, NCF1C, NECTIN2, NEURL3, NFE2L3, NKAIN1, NLRC5, NMI,
NT5C3A, NUB1, NUPR1, OAS1, OAS2, OAS3, OASL, OGFR, OLFML2B, PARP10, PARP12, PARP14, PARP9, PHACTR4, PLSCR1, PML, PNPT1, PPM1K, PSMB8, PSMB9, PSME1, PSME2, RBCK1, RGL1, RIGI,
RIN2, RNASE1, RSAD2, RSPH3, RTCB, RTP4, RUBCN, SAMD9, SAMD9L, SCIMP, SDS, SECTM1, SELENOP, SERPING1, SHFL, SHISA5, SIGLEC1, SLAMF7, SLC31A2, SLC35A4, SLFN5, SMCHD1, SOD2, SP100, SP110,
SP140, SPATS2L, SPHK1, SPP1, SRGAP2, SSB, ST6GAL1, STAC3, STAP1, STAT1, STAT2, STIMATE, TAGAP, TAP1, TAP2, TDRD7, TENT5A, TGFBI, THBD, TLR3, TMEM119, TMEM123, TMEM140, TMEM229B, TNFSF10,
TNFSF13B, TOR1B, TRAFD1, TRIM14, TRIM21, TRIM22, TRIM25, TRIM31, TRIM34, TRIM5, TRIM56, TRIM69, TYMP, UBE2L6, UBE2Z, UNC93B1, USP18, VAMP5, XAF1, XRN1, XXBAC-BPG246D15.9, ZBED1, ZCCHC2, ZNF702P, ZNFX1

Down-regulated or lower (250):
ACO1, LDLRAP1, TDRD9, TUBA1A, CPE, PLEKHA5, AMDHD1, CCND2, NPL, GPC4, PPP2R5A, KCNMA1, RASL11B, PCYOX1, CLU, CSF1, LIPA, GLTP, GPX3, FAM81A, RAPGEF3, CDH23, PTGS1, NCEH1, FGR,
ADARB1, SLC46A3, TRIB1, HS6ST1, TNFRSF10D, ITGA3, SDC1, LGALSL, DNAJB9, RTN4R, RHOU, CCNG2, PRKACB, APBB2, GPATCH2L, CLIP4, ATP13A3, C1orf115, MBOAT1, HTRA4, TPD52L1, P2RX1, CCSAP, ZMAT3, KRT79,
TMEM117, SLC4A8, TP53I11, UGCG, TMEM86A, TNFSF15, FGFR1, SEPTIN9, NBPF1, PINK1, CCNG1, DPYSL3, SH3BP5, HVCN1, GGTA1P, ITGA6, RAB32, SLC9D1, MPC1, MAPRE3, PPM1L, TDRD3, RGS20, ZNF664, INPP4A,
MOSPD1, SLC27A1, RNF125, S100A9, FDX1, MTURN, MFSD6, ACOX2, TPTEP1, GALNT11, DAB2, SRGAP3, MANSC4, PABPC4, GPAT3, BDH1, NRP2, GPD1, FHL1, SESN3, PIP4K2A, BCAT1, SLC2A9, VKORC1L1, GUF1,
CCNY, CD9, MTMR1, S100A8, CYTL1, EPHX1, ANKRD6, BCL2L1, HS2ST1, SMS, CFAP54, ALDH5A1, APBB1, JAML, ABLIM3, PPARG, COTL1, NIPAL2, BRI3BP, ATP9A, PDE3B, FAM168B, ATP2A3, GNB5, IQGAP3,
GPRIN3, NUP210, ROGDI, CXCR1, NMRK2, RAB4A, CHST15, CEBPZOS, CSRP2, PCSK6, UCP2, CALM2, NAP1L1, SLC38A12, SYTL1, MYO9B, MPC2, EPAS1, ASB2, TRPV4, TMC8, DENND2B, ABAT, SGMS2, ALDH3A2,
PKP4, CRABP2, HPCAL1, TM4SF19, NUMB, INKA2, OSBPL8, CDC42EP3, GPAT2, AGPS, FSCN1, SNTB1, CRYL1, CNIH3, LITAF, KLHL36, DCSTAMP, DOCK3, DUSP7, ENTPD1, SPRING1, AKAP6, XYLT1, TMEM151A, CAT,
BLOC1S6, CDA, SPN, MTARC1, RAB27A, STRBP, PNPLA3, CES1, SLC45A3, NCAPH, PYGL, PRKAR1A, TTC3, NEDD9, CAMK2B, GPR34, RHOQ, TGFBR1, MAPRE2, VWA5A, A2M, TGFBR2, CAB39, ADAM10, SLC20A1,
ARB2A, AFAP1L1, SPATA12, IFNGR1, SPTBN2, ANK2, CYBRD1, P2RY2, ANXA6, MPZL3, EPB41L1, SDC2, ANGPT4, RPS6KA1, ME3, MREG, MAP7, MEGF9, IDS, SEL1L3, PLXDC2, WIPF3, PADI2, CTSA, ASB1,
PHLDA1, PSD3, DNM3, ANO5, GOLGA7B, OSTM1, PDGFC, MBP, LRRC28, MICAL2, NACC2, SKAP2, ATOSA, APPL2, STXBP5, SUMF1, ITGAL, CD180, WDR37, PCDHGC3, AZIN1, CHD1L, SLC40A1, ADGRE3, RAB11FIP1

Gene list: Total Ifn-Stimulated Hiv-1-Infected Macrophages GSE158434 2
Study: GSE158434
